Organism: Homo sapiens
Source: Enrichr library L1000 Kinase and GPCR Perturbations
Set type: genes differentially expressed after knockdown, knockout, mutation or overexpression of the named gene
Resource: https://clue.io/

Up-regulated or higher (300):
SUZ12P1, KCNA1, KIR2DL4, DCT, ZBTB20, GAL3ST1, ARHGEF7, KEAP1, FLJ42627, OSBPL10, KRT12, CACNB2, LRRC8D, PIK3R2, ZNF451, PCTP, DPM1, GPSM3, AUH, CCDC92, RNASEH2B, PRRX2, PDE3A, PPARD, IGSF1,
KCNK5, SGCB, ATP8A2, TIMP4, NTSR2, STK25, LARGE1, CLBA1, SYF2, TACR1, PRKAG2, OR12D2, ANK2, GNL3L, TADA2A, CCDC40, CATSPERB, NPHP1, PNKP, SOCS7, RNGTT, GDF11, NRG1, GALE, TBX10,
ZMYM2, NLGN4X, CCDC30, GADD45A, WNT2B, LIMS1, PIK3CB, VAC14, NCOA3, CLCN4, SLC19A4P, CNMD, MCPH1, DBF4B, OPRK1, MLLT10, ARHGAP26, CSNK1D, LOC57399, ST3GAL5, PARD6A, STAU1, CUX1, RNF186, TRMT1L,
AKR7A2, NEU3, BZW2, GAB1, ITGB4, NPY6RP, ARID4B, PDE6A, TTLL5, SNX29P2, HPS6, WDR47, ABCB7, PDPR, ABHD6, BLTP1, KDM6B, OGA, RPL35A, ATP2A1, GATB, EGLN1, TRAPPC6A, GRM8, DDIT4,
PPP2R2D, NPY5R, XDH, CDHR1, TBX3, PLEKHG3, DMTN, SLC41A3, EDA, LZTS1, SUV39H2, ZFP36, MYOM2, IKZF2, MARCHF3, ARL6IP4, ELL, FAIM, TNKS, ST6GALNAC5, SPATA6L, KAZN, TAF5, RNF40, ANKRD17,
TTC23, SECISBP2L, RXFP3, AFTPH, QTGAL, TAF4B, TP53I11, HNF4G, RBMX2, CLDN3, CKS2, PDE6H, NOS1, FER, SPX, CYRIB, ADAMTS7, PDZRN4, SULT1B1, RETSAT, LOC51145, SMOX, NLK, LOC100131825, GGA3,
BMP3, TMEM156, ZNF471, MRPL9, LAP3, OR2B2, FRMD1, NAT8B, ATF7, DNAJB2, ZFP64, ZNF226, WSCD2, MED17, PAPOLG, VIPR2, PRR5L, PALS2, TULP4, PRMT2IP, HLA-G, EGR4, MC2R, CBLB, LATS1,
PNPLA3, CLCN1, TBC1D30, ELP3, PPIEL, GML, SLC6A11, YWHAQ, PEX5L, ANKS1B, GRM3, PRPH, VAV3, CASP2, PPP2CB, FNDC3B, PLSCR2, TSHZ2, ITGB1, ZNF362, IFNA4, FURIN, P2RY1, ELK1, UBXN1,
MAP1A, RAP1GAP, OSBP, MYO1E, NUDT18, MINDY2, GBX1, TMEM94, PATJ, BFAR, ZNF286A, CBR4, TLR4, FOXO3, SPDEF, NDUFAF5, CDKN2AIP, PCDHA9, ACTR1A, ADCYAP1R1, GABRR1, LOC647070, BRAF, FBXW4P1, ARMC7,
CD207, SYNGR4, RNF122, IQCK, SP100, PRSS12, APH1A, ERC1, CDKN1A, ANKRD28, EN1, GPR39, MUL1, HNRNPD, SLC28A1, TP53BP1, SLC14A2, KRTAP1-3, DHRS7, GNAI1, ARAP2, MOGAT2, PZP, ULK1, HSPB3,
ANXA7, SMR3B, AMPD3, HNRNPL, HNF1B, SNX6, SCIN, STARD5, CDC42EP2, TSG101, OPN1SW, VPS13C, KLF5, BTNL2, PPA2, MRS2, FBXO41, DPP8, OR7A10, PJA1, LDAF1, SLC4A5, ADPRH, SURF1, PFDN2,
PRSS23, KIR2DS2, CLEC1A, CHRNE, NKX3-2, PPP2R5B, NCDN, LOC100093698, CTSG, ACBD3, OVOL1, HERC6, ATP6V1G2, VPS53, LPP, SOX4, HS3ST3B1, TP53TG1, SMURF2, RPL23AP32, MELTF, PACC1, CALCRL, RGS7, GGTLC1

Down-regulated or lower (300):
LRRC42, RPS12, RARS1, RAB31, TOMM40, HNRNPA3P1, COPS4, TMED5, PPIA, POLR3F, PNPLA2, TRPV5, RACGAP1, RBM48, DDB2, ICMT, HMGN2, C5AR2, FBXL8, FNDC11, KIF4A, SF3A1, PPP2R5E, SNX13, USE1,
SYDE1, EXOC7, CAST, GPR171, RPL32, KRT36, TMEM109, SPG7, CRHR2, THAP3, ARHGAP45, SOX14, POLR2D, ACOT11, PTTG1, IFT88, PIN1, VCP, NAGA, SAMHD1, PLA2G2E, SPR, PCDH17, RPSA, RBM25,
RUNX1T1, PES1, RPLP0, DAP3, TMEM8B, RPS6, LILRA1, LALBA, RPLP2, CENPN, EXOSC2, SULT1A1, MYL9, CALU, SLC19A1, BPNT1, MYG1, SSX7, RPS15A, NOL6, FLJ20712, PRR14L, NKX2-5, ATP6V0B, C2CD2L,
OR1F2P, EBNA1BP2, ADAM3A, PRPF31, DERA, RPS24, SF3A3, H4C6, FOXD3, EDN2, HTN3, EGF, PA2G4, RPL19, PSMG2, ART4, OR7A17, KIAA0753, GIGYF2, IL3, SYNCRIP, KLF11, PDE1C, PADI4, PHTF2,
FLJ21369, AAMP, RPS3, TREX2, ETFB, COX6C, SRR, FAAP100, PLK4, WRNIP1, EXOSC5, HYOU1, ASPM, CYLC1, ACAT2, CXCR3, KIF2C, LBX1, SMIM2, GDAP1L1, NXF2, PSME2, NUBP2, TM2D3, BANP,
ZNF816, RNF138, APBB1, ZNF440, LBR, KHDC4, SPECC1L, ANKRD53, LARP4, RPS19, SAA3P, SRP72, ADPGK, RTP4, FASLG, RBMS1, TRIM45, GNPDA1, DDX46, CD247, KRT3, EEF1A1, LY6G6D, CRACDL, ATF6,
ELOVL6, PLAA, ILF3, CDK4, RPL4, TNK2, NCAPG2, ZNF232, TRIP11, SND1-IT1, PTPRN, MDN1, PAK2, RPL17, EAPP, AANAT, AFF3, KCNC2, ITGAE, MCL1, UBASH3A, AURKB, CYTH3, USP46, DAXX,
HNRNPH1, TLR8, CYP2W1, FCGRT, UPF3A, MTR, DSCC1, RPS18, PPFIA4, TEX15, BMPR1A, FAM153A, ASMTL-AS1, RECK, NR4A1, LIN7B, PEX16, KANSL2, LYRM1, CYCS, MATN4, SOX30, DZIP1, RIC3, NDUFS6,
TACC1, GINS3, NUP188, SIT1, PITPNB, DCAF13, SPAG7, MAP3K14, SPOUT1, GNAS, NPAT, SRPRA, RER1, TRPC5, LAMP5, ZKSCAN5, P2RX3, SMC1A, CPEB3, SLC6A15, PRDM11, PDX1, CYP46A1, RPL23A, ADGRA2,
PKD1L1-AS1, SLC30A10, ECD, DUT, PLAAT1, TSPAN4, RHCG, FBXO40, RAD51, TRMT13, KDM4D, EIF4H, SYT5, RAD54B, H2AX, NUP93, MRE11, SLC11A1, HOXD11, KIR2DL3, GUSB, SEM1, SPC25, XRCC5, EXO5,
EVX1, MIIP, SPACA1, CELA2B, HIRIP3, R3HCC1L, RPL13A, HLA-DOA, SIVA1, PTPN6, LOC220077, MYO15A, HPSE2, ARFIP2, PPP2R3C, FAM114A2, CNOT7, POLR3C, ADGRL1, ANKRD26, FGF18, RGS11, UBE3C, FTCD, PLAAT2,
CNOT3, KIF20A, COPA, CTRL, TRPC3, TTPA, SEC61G, CUZD1, ACADS, TMEM143, HOXD12, GABARAPL3, USO1, KIF14, THOC5, SLC2A4, CDC45, CDK19, KRT24, PYROXD1, SLIT2, ASAP2, MKRN3, NPPB, RCL1

Gene set: GPR78 knockdown 96h PC3
